Set: Rofecoxib-775 mg/kg in Corn Oil-Rat-Liver-0.25d
Species: Rattus norvegicus
Database: Enrichr library DrugMatrix
Set type: genes differentially expressed in rat or human cells and tissues after a compound
Resource: https://ntp.niehs.nih.gov/drugmatrix/

Up-regulated or higher (318):
A2m, Abcc2, Abcc6, Abhd14b, Acadl, Acp2, Acsl4, Adi1, Adtrp, Agxt2, Ahcy, Aif1, Akr1c14, Akr1d1, Alad, Alas1, Alas2, Alb, Ap2m1, Apcs, Aph1a, Apoa1, Apoa2, Apoe, Arf5,
Arl1, Arpin, Asns, Aspg, Tat, Atp5f1d, Atp5mc3, Atp5pb, Atp6v1c1, Atp6v1h, Avpr1a, Babam2, Bcas2, Bola1, Bsg, Btf3, Bud31, C18h18orf32, C9, Calm2, Canx, Cavin3, Ccdc47, Cd302, Cdc42,
Cela1, Ces1c, Cfap20, Cib1, Cldn3, Clec4f, Clk4, Col18a1, Col4a1, Comt, Copb2, Cox7b, Cpn1, Cpq, Cpt1a, Creg1, Crem, Csde1, Cstb, Ctsl, Cyb5a, Cyp17a1, Cyp1a2, Cyp2a2, Cyp2c11,
Cyp2c22, Cyp2c6, Cyp3a23-3a1, Cyp7a1, Dctpp1, Dcxr, Ddc, Dio1, Dmgdh, Dnajb9, Dnajc15, Uox, Dpys, Dram2, Dynll1, Echs1, Eif2s1, Eif2s2, Eif4a1, Eif4e2, Eif4ebp1, Emc3, Enpp2, Ephx1, Erp29,
Fads1, Fads2, Fcgrt, Fcna, Fkbp11, Fkbp1a, Fth1, Gabarap, Gadd45a, Gamt, Gars1, Gc, Gck, Gda, Gemin6, Golga7, Grpel1, Gsta2, Gstm1, Gsta3, Gstp1, Gstt3, Gtf2b, Gys2, H1f0, Haao,
Hacl1, Hadh, Hbp1, Herpud1, Hmgcr, Hmox1, Hnrnpk, Hoga1, Hpn, Hprt1, Hsd3b7, Hspa8, Hspb8, Iah1, Igfbp3, Inmt, Insig2, Ipo7, Itih3, Klf9, Pnp, Klkb1, Lamtor1, LOC100912041, LOC498277,
Lrp11, Lurap1l, Manba, Marchf6, Mat1a, Mbl1, Med25, Mgat1, Mgmt, Mgst1, Minpp1, Mpnd, Mrfap1, Mrpl15, Mrps24, Mrps25, Msmo1, Mtch2, Myadm, Naxd, Naxe, Ndufa5, Ndufb11, Ndufb5, Nedd4,
Nedd8, Npc2, Npm1, Nr0b2, Nr1h4, Nr1i2, Nudt21, Nupr1, Osbpl9, Otc, P4hb, Pah, Parl, Pawr, Pbld1, Pdia3, Pdia4, Pdia5, Pemt, Pgam1, Pgrmc1, Plau, Plekhf1, Plg, Plpp3,
Pmpca, Pmvk, Polg2, Polr2i, Pon1, Ppp1cc, Prdx2, Prdx4, Prlr, Proc, Prph, Psma5, Psma6, Psmb10, Psmb3, Psmc2, Psmd4, Psmd6, Psmd9, Psme1, Psph, Pttg1ip, Rab11a, Rab29, Rack1,
Rbp1, Rcl1, RGD1563521, RGD1564906, RGD1565889, Rnaset2, Rnf5, Rnh1, Rpl10a, Rpl12, Rpl18, Rpl6, Rps10, Rps11, Rps19, Rps6, Rps8, Rraga, RT1-Da, Samm50, Sar1b, Sc5d, Sdf2l1, Sec11a, Selenof,
Selenop, Selenow, Serp1, Serpina11, Serpina3c, Serpind1, Slc10a1, Slc22a7, Slc25a33, Slc27a2, Slc2a2, Slc37a4, Slc38a2, Slc38a3, Slc3a2, Slc66a2, Slco1a1, Snrnp25, Sod1, Spp2, Srsf5, St3gal6, Stap2, Stat3, Stbd1,
Stmp1, Sult1b1, Swi5, Tbca, Tcp1, Tfrc, Thada, Timm13, Timm23, Tjp1, Tmed7, Tmem126a, Tmem14c, Tmem256, Tprg1l, Tram1, Tsku, Tst, Ttc1, Tubb4b, Txn1, Txnip, Tyrobp, Ube2b, Ube2v2,
Ubl4a, Ugdh, UGT1A6, Ugt2b15, Unc50, Urah, Use1, Usp2, Uxt, Vdac2, Vps25, Vps29, Wfdc2, Yipf5, Zdhhc2, Zfp189, Zfp354a

Down-regulated or lower (282):
Ugp2, Acsl1, Katnbl1, Nlgn2, Kcna2, Hadhb, Pigr, Cxcl12, Depp1, Dlc1, Fasn, Wdr83os, Ei24, Echdc2, Adhfe1, Thap3, Serpina3m, Pts, Rai14, Atp5f1c, Lrp1, Rnf19a, Cdip1, Scn4a, Id2,
Tuba1b, Prodh2, Prodh1, Irak1, Icam1, Slc25a25, Tgoln2, Hrg, Nr1h3, Cisd1, Usp33, Mgat3, Nrep, Prdx1, Apoa5, Pnrc1, Adora3, Plbd2, Fbp1, Auh, Trap1, Akr1a1, Serpini2, Arhgef19, Vtn,
Cxxc5, Hnrnpm, Shmt2, Nrbp2, Gcgr, RGD1561181, Tacr1, Ttc13, Rnase4, Oaf, Nfib, Acly, Sult1e1, Ibsp, Peli1, Dhtkd1, Sparc, Cisd3, Perp, Serpina10, CES5, Apoc1, Coq10a, Cdv3l1, Abcb11,
Pfdn5, Tln2, Cyp8b1, Dnajc3, Ip6k1, Lipc, Gbe1, Ppa1, Slc19a2, Vegfa, Lamp2, Cyp51, Rpl39, As3mt, Rbm8a, Chpt1, Pon2, Vmp1, C2, Mxd4, F10, Sult1a1, Uqcrh, Smpd1, Ca3,
Pgap6, Ddx6, LOC120101643, Gnmt, Glod5, Cebpa, Enpp3, Hectd1, Acaa1b, Wbp1l, Eci3, Asic3, Smad5, Clta, Ndufa3, Fbxw5, Pck1, Slco2b1, Tmem150a, G6pc1, Orm1, Inhbe, Tpt1, C1s, Spon2,
Sdhb, Mmp2, Ldha, Os9, Hao2, Decr1, Uqcrc2, Acadvl, Hsd17b10, Mdh2, Cth, Map2k5, Rpl10, Ang, Nipsnap3a, Cfi, Isca2, Sert1, Trnt1, Acp3, Mtarc1, Amacr, Pxmp2, Capn15, Lcat,
Sdf4, Anp32a, Nme3, Pklr, Cideb, Tnf, Rarres2, Dpyd, Immt, Cyp2f4, Ppm1f, Chdh, Rps20, Azgp1, Kmt2b, Tmem176a, Chchd3, Aifm1, Slc25a3, Fgb, Retsat, Psmd2, Hmga2, Pacc1, Lamp1,
Ndufs2, Fabp1, Serpina3n, Smpdl3a, Rps3a, Smim14, Chst10, Upb1, Banf1, Fetub, Dapk1, Clpx, Ankrd13c, Akap4, Etfb, Kank1, Adra2b, Slc22a18, Tmed9, Cdc50a, Stard10, Rps17, Esd, Arg1, Pld2,
Acaa2, Fbxo9, Numb, Cox5a, Amfr, Hsd17b2, Prkd3, C13h1orf115, Crat, Cops9, Chmp5, Atp5f1a, Rrp7a, Mif, Cpb2, Agt, Lhfpl3, Sephs2, Sod2, Ctsh, Usp18, Rpl29, Tmem205, Bmp1, Asgr2,
Fmo3, Lypla1, Vps51, Bri3, LOC120102456, Cyp2e1, Ebpl, Cycs, Rpl35a, Hp, HSD3B, G0s2, SULT1C1, Aox1, Hspb3, Zfp36l1, Snrpb, Mrps5, Hspa5, Nme2, Glul, Acox2, Nptxr, Cyp4f6, Atp5mf,
Grhpr, Ndufs7, Abtb2, Eif5, C3, Pabir1, Bach1, Aldh6a1, Papss1, Pecr, Rida, Hsd17b12, Tsc22d1, Cd74, Baat, Nfe2l2, Faap24, Slc25a30, Popdc2, C1qa, Mst1, Dusp2, Aldh3a2, Ghdc, Tgm2,
Dgat2, Cyp3a18, Ldhal1, Cdo1, Tmbim6, Serping1, Fh
